POLR1E
Homo sapiens, CM4AI KOLF21J CRISPRi Gene Perturbation Atlas, Harmonizome

Up-regulated genes (140):
- PIK3R1 (phosphoinositide-3-kinase regulatory subunit 1)
- AGL (amylo-alpha-1,6-glucosidase and 4-alpha-glucanotransferase)
- IER3 (immediate early response 3)
- METTL4 (methyltransferase 4, N6-adenosine)
- LENG8 (leukocyte receptor cluster member 8)
- P2RY1 (purinergic receptor P2Y1)
- MBD5 (methyl-CpG binding domain protein 5)
- KIF21B (kinesin family member 21B)
- BMP1 (bone morphogenetic protein 1)
- ADCK5 (aarF domain containing kinase 5)
- HHLA1 (HHLA1 neighbor of OC90)
- MRPS33 (mitochondrial ribosomal protein S33)
- UBAC2 (UBA domain containing 2)
- AAK1 (AP2 associated kinase 1)
- PKMYT1 (protein kinase, membrane associated tyrosine/threonine 1)
- TMEM163 (transmembrane protein 163)
- CCN2 (cellular communication network factor 2)
- RABIF (RAB interacting factor)
- HK2 (hexokinase 2)
- TOR1A (torsin family 1 member A)
- S100A6 (S100 calcium binding protein A6)
- ZDHHC8 (zDHHC palmitoyltransferase 8)
- WDR77 (WD repeat domain 77)
- SRGAP2B (SLIT-ROBO Rho GTPase activating protein 2B)
- TIGAR (TP53 induced glycolysis regulatory phosphatase)
- RAD17 (RAD17 checkpoint clamp loader component)
- ELMO1 (engulfment and cell motility 1)
- STXBP3 (syntaxin binding protein 3)
- CRYBG2 (crystallin beta-gamma domain containing 2)
- GRK4 (G protein-coupled receptor kinase 4)
- ZNF620 (zinc finger protein 620)
- RASA3 (RAS p21 protein activator 3)
- JPH3 (junctophilin 3)
- ELOF1 (elongation factor 1)
- CIZ1 (CDKN1A interacting zinc finger protein 1)
- ZNF273 (zinc finger protein 273)
- TRIM61 (tripartite motif containing 61)
- RBM7 (RNA binding motif protein 7)
- SSH2 (slingshot protein phosphatase 2)
- NPW (neuropeptide W)
- CAMSAP2 (calmodulin regulated spectrin associated protein family member 2)
- MRFAP1L2 (Morf4 family associated protein 1 like 2)
- SLC25A23 (solute carrier family 25 member 23)
- TMEM170A (transmembrane protein 170A)
- ARHGAP6 (Rho GTPase activating protein 6)
- MED17 (mediator complex subunit 17)
- NCBP3 (nuclear cap binding subunit 3)
- TCTN1 (tectonic family member 1)
- CTNNA3 (catenin alpha 3)
- CNTNAP3 (contactin associated protein family member 3)
- MPV17L (MPV17 mitochondrial inner membrane protein like)
- ATP8A2 (ATPase phospholipid transporting 8A2)
- EPN2 (epsin 2)
- SLC16A4 (solute carrier family 16 member 4)
- APBB2 (amyloid beta precursor protein binding family B member 2)
- KNSTRN (kinetochore localized astrin (SPAG5) binding protein)
- C11orf98 (chromosome 11 open reading frame 98)
- INCA1 (inhibitor of CDK, cyclin A1 interacting protein 1)
- DMRTA1 (DMRT like family A1)
- SORBS3 (sorbin and SH3 domain containing 3)
- PHLDB2 (pleckstrin homology like domain family B member 2)
- TET3 (tet methylcytosine dioxygenase 3)
- ATG13 (autophagy related 13)
- VIPAS39 (VPS33B interacting protein, apical-basolateral polarity regulator, spe-39 homolog)
- B3GALT6 (beta-1,3-galactosyltransferase 6)
- NTNG1 (netrin G1)
- CCN1 (cellular communication network factor 1)
- GPR19 (G protein-coupled receptor 19)
- CD99L2 (CD99 molecule like 2)
- NKAPD1 (NKAP domain containing 1)
- GTF3A (general transcription factor IIIA)
- DEGS1 (delta 4-desaturase, sphingolipid 1)
- ELK4 (ETS transcription factor ELK4)
- VPS33A (VPS33A core subunit of CORVET and HOPS complexes)
- GPM6A (glycoprotein M6A)
- PICK1 (protein interacting with PRKCA 1)
- ZNF138 (zinc finger protein 138)
- ROBO1 (roundabout guidance receptor 1)
- CDIPT (CDP-diacylglycerol--inositol 3-phosphatidyltransferase)
- PKIG (cAMP-dependent protein kinase inhibitor gamma)
- KDM4A (lysine demethylase 4A)
- CUEDC1 (CUE domain containing 1)
- EXOSC2 (exosome component 2)
- CDCA2 (cell division cycle associated 2)
- DENND2A (DENN domain containing 2A)
- SLC5A3 (solute carrier family 5 member 3)
- CHRNA5 (cholinergic receptor nicotinic alpha 5 subunit)
- ANKRD33B (ankyrin repeat domain 33B)
- SCG5 (secretogranin V)
- SIL1 (SIL1 nucleotide exchange factor)
- SEMA4C (semaphorin 4C)
- STPG1 (sperm tail PG-rich repeat containing 1)
- SUPV3L1 (Suv3 like RNA helicase)
- RALGDS (ral guanine nucleotide dissociation stimulator)
- TTC33 (tetratricopeptide repeat domain 33)
- BMP7 (bone morphogenetic protein 7)
- TCFL5 (transcription factor like 5)
- HSPA12A (heat shock protein family A (Hsp70) member 12A)
- FAM193B (family with sequence similarity 193 member B)
- KPNA6 (karyopherin subunit alpha 6)
- AP1G1 (adaptor related protein complex 1 subunit gamma 1)
- CAPRIN2 (caprin family member 2)
- AXIN1 (axin 1)
- TAX1BP3 (Tax1 binding protein 3)
- CHMP1B (charged multivesicular body protein 1B)
- INTS3 (integrator complex subunit 3)
- SRSF12 (serine and arginine rich splicing factor 12)
- NPHS1 (NPHS1 adhesion molecule, nephrin)
- PPP6R1 (protein phosphatase 6 regulatory subunit 1)
- NAF1 (nuclear assembly factor 1 ribonucleoprotein)
- STXBP4 (syntaxin binding protein 4)
- ANAPC4 (anaphase promoting complex subunit 4)
- TMEM182 (transmembrane protein 182)
- KANK4 (KN motif and ankyrin repeat domains 4)
- DOHH (deoxyhypusine hydroxylase)
- PRMT8 (protein arginine methyltransferase 8)
- SETMAR (SET and mariner transposase domain methyltransferase)
- CEP290 (centrosomal protein 290)
- UTP15 (UTP15 small subunit processome component)
- SLC12A8 (solute carrier family 12 member 8)
- ZNF592 (zinc finger protein 592)
- STEAP2 (STEAP2 metalloreductase)
- SCAMP1 (secretory carrier membrane protein 1)
- DZIP1 (DAZ interacting zinc finger protein 1)
- NPAT (nuclear protein, coactivator of histone transcription)
- FXYD1 (FXYD domain containing ion transport regulator 1)
- MTHFD2L (methylenetetrahydrofolate dehydrogenase (NADP+ dependent) 2 like)
- ESYT1 (extended synaptotagmin 1)
- DR1 (down-regulator of transcription 1)
- TINCR (TINCR ubiquitin domain containing)
- RNF170 (ring finger protein 170)
- ZBTB14 (zinc finger and BTB domain containing 14)
- ZNF490 (zinc finger protein 490)
- ZNF367 (zinc finger protein 367)
- SPTSSB (serine palmitoyltransferase small subunit B)
- GDI2 (GDP dissociation inhibitor 2)
- XRCC3 (X-ray repair cross complementing 3)
- ETV6 (ETS variant transcription factor 6)
- PRKAG2 (protein kinase AMP-activated non-catalytic subunit gamma 2)
- DRAM1 (DNA damage regulated autophagy modulator 1)
